# Dideoxycytidine-1200 mg/kg in CMC-Rat-Liver-1d

Organism: Rattus norvegicus
Source: Enrichr library DrugMatrix
Set type: genes differentially expressed in rat or human cells and tissues after a compound
Resource: https://ntp.niehs.nih.gov/drugmatrix/

Up-regulated or higher (275):
Cuta Mat1a G6pc1 Pttg1ip Pfkfb1 Ltn1 Ankrd46 Wbp1l Rdh16 Akr7a3 Cxxc5 Tram1 Abcc2 Cpq Stat3 Cyp4f6 Slc37a4 Bri3 Pdk2 Cpeb4 Asgr1 Cdh1 Tpp1 Nlrp6 Dhrs3
Rraga Thada Sod1 Ndufa3 Apcs Amacr Btg2 Nedd4 Lypla2 Kansl2 Cth Ca3 Stmp1 Prkd3 Sdc2 Gsta2 Marf1 Plbd2 Psmd2 Orm1 Lrpprc Zeb1 Jade1 Ca5a Acp2
Rcl1 Eef1b2 Kat2b Cnot8 Pyroxd2 Apoc1 Fam3a Ccnl1 Calm2 Pecr Cdc42 Alb Pnrc1 Zfp36l1 Cxcl1 Il6r Bach1 Sds Apoa5 Egr1 Cyp2c11 Slc6a13 C1qb Pcbp1 Rpl10
Depp1 Itih4 C1qc Mtpn Nr1h4 Ugt2b15 Pccb Smim14 Ebp Pon1 Fmo3 Mtarc2 Dlc1 Lgals8 Ces1c Acox1 Ece1 Herpud1 Il6st Ctsl Pah LOC120101643 Osbpl9 Txn1 Rbbp7
Cpn1 Slc25a25 Fmo1 Serping1 Os9 Slc2a2 Kynu Khk Adora3 Acox2 Cr1l Slc22a18 C3 Abcb11 Gc RGD1564906 Cisd3 Fmo5 RGD1309362 Ube2b Hacl1 Pigr Sar1b Commd5 Kctd6
Sqor Slc19a2 Ctsc F5 Ndel1 Wdr83os Klf15 Zfp36 Cfi Xylb Fads1 Rps8 Cd14 Cnppd1 Kcna2 Sptbn1 Aspg RGD1565889 Psmd11 Foxa3 Ap2m1 Anpep Pnp Pnpla2 Tpt1
Jup Serpina3n Cd302 Lyplal1 Npm1 Isca2 Fbp1 Txnip Gne Smpdl3a Stradb Aif1 Emc3 F10 Lipc Sft2d2 Insig2 Apoa1 Coa5 Bag3 Maob Atp5mc2 Myo1b Ppp1r3c Slc25a3
Dgat2 Ctss Klf9 Slc10a1 Kti12 Pbld1 LOC679725 Pabir1 Tln1 Cyp1a2 Plpp3 Cyp2c6 Ugdh Fbxo9 Ugp2 Tcp11l2 Upb1 Nit1 Slco2b1 Ang Nfe2l2 Hsd17b2 Glyatl2 Uox Cdo1
Aldh6a1 Spp2 Pgam1 Itih3 Sorbs2 RGD1561181 Larp4b Hmgcs1 Cisd1 Gnb1 Fabp7 Pxmp2 Apoe Aifm1 Grn Slpi Adi1 Plg Selenoi Slc27a2 Id2 Tmt1a Ciapin1 Fndc3b Spcs3
Fth1 Tacr1 Slc38a3 Tmem176a HSD3B Retreg1 Col18a1 Park7 Gdf15 C1qa Tat Cpb2 Fh Stat2 Cyp51 Slc38a4 Cox5a Abhd14b Sts Dpp4 Dsp Pck1 Map2k5 Srsf5 Serpind1
Csde1 Gabarap Slc38a2 Gstt3 Etfb Ndufb11 Scarb1 Ak3 Msmo1 Atp5f1c Rmnd5a Vtn Clp1 Eci3 Acsl4 Enpp2 Pts Tsen34 Fgfr2 Hsd3b7 Atp6ap2 Cd74 Cpt1a Proc Rnase4

Down-regulated or lower (325):
Aadac Acaa2 Acadm Acads Acly Acsl1 Acsl3 Adh1c Adtrp Auh Agxt2 Ahcy Akr1a1 Akr1c14 Akr1d1 Aldh3a2 Amfr Ammecr1l Anp32a Aox1 Apoa2 Apoo Arf5 Arl1 Arl6ip5
Arpin Atp5f1d Atp5mc1 Atp5mc3 Atp5mf Atp5pb Avpr1a Baat Babam2 Bkgd Bola1 Bola3 C4bpb Cacybp Canx Capn15 Carhsp1 Ccdc126 Ccl6 Cdc50a Cept1 Ces1e Chchd3 Churc1 Clec4f
Clk4 Clns1a Clpx Cmbl Cmpk1 Comt Cope Cops4 Cops9 Cox7b Cp Creld2 Crot Csrp1 Ctla2a Cxcl12 Cyb5a Cycs Cyp2a2 Cyp2c22 Cyp2e1 Cyp2f4 Cyp3a18 Cyp7a1 Dcxr
Ddx1 Diaph1 Dnaja2 Dnajc15 Dohh Dram2 Dstn Dusp3 Dynlt3 Ebpl Echdc1 Echdc2 Ei24 Eif2s2 Eif4a1 Eif4e2 Eif5 Ephx2 Ergic1 Esd Fabp1 Fasn Fetub Fkbp11 Ftcd
G0s2 Gamt Gbe1 Gckr Gclc Gda Gdi2 Gjb1 Glod5 Glul Gnpnat1 Grhpr Grpel1 Gstm1 Gsta3 Haao Hao2 Hebp1 Hhex Hnrnpk Hp Hprt1 Hrg Hsd17b6 Hspa5 Hspb8
Hspe1 Ibsp Immt Inhbe Itpa Kcne2 Kdelr1 Kdelr2 Lactb2 Lage3 Lamtor2 Ldha Ldhal1 Ldhd Lhpp Lias LOC100125365 Manf Mbl1 Mdh2 Me1 Mfn2 Mgat4b Mgst1 Micos10
Mif Mogs Mpc1 Mpnd Mpst Mrpl15 Mrpl16 Mrpl28 Mrpl32 Mrpl42 Mrpl53 Mrpl9 Mrps23 Mrps30 Mrps33 Mrps7 Msrb1 Mtarc1 Mtch2 Mxd4 Myh9 Naxd Ndufa5 Ndufb10 Ndufb5
Ndufb8 Ndufv2 Nedd8 Ninj1 Nit2 Nme2 Nnt Nptxr Nr0b2 Nr1h3 Nrep Nsdhl Nt5e Osgin1 P4hb Pacc1 Pdia4 Pdia5 Pemt Perp Pfdn1 Pfdn5 Pgap6 Pgk1 Pgrmc1
Pgrmc2 Phb2 Phlda3 Pitpnb Pklr Pmvk Pop5 Popdc2 Ppa1 Prdx1 Prdx4 Prl3a1 Prodh1 Prodh2 Psma1 Psma4 Psma5 Psmb7 Psmd6 Rab11a Rab5if Ran Ranbp1 Rarres2 Rbis
Rbp1 Rdh7 Reep6 Retsat Rfk RGD1565157 Rhoa Rmi1 Rnf7 Rnls Rpl10a Rpl12 Rpl23 Rpl32 Rpl39 Rpl6 Rps11 Rps15 Rps17 Rps19 Rps20 Rps6 Rpsa Rtcb Samm50
Sccpdh Sdf2l1 Sdf4 Sdhb Sec11c Sec22b Selenof Selenow Sephs2 Serp1 Serpina10 Serpina11 Serpina3c Serpina3m Shfl Shmt2 Slc22a1 Slc22a7 Slc25a20 Slc25a30 Slc34a2 Smad5 Snrnp25 Snw1 Sod2
Sparc Srd5a1 Ssr2 Ssr3 Ssx2ip St3gal6 Stac3 Stard10 Stt3b Sub1 Suclg1 Sult1a1 SULT1C1 Sult1e1 Sult2a1 Tagln2 Tbca Tfam Timm10 Timm13 Timm8a1 Tmed2 Tmed7 Tmed9 Tmem14c
Tmem256 Tmem97 Tnfrsf9 Tprg1l Tsku Tspan12 Tst Ttc13 Tubb4b Txndc15 Uba2 Ubl3 Uqcc2 Uqcrc2 Urod Use1 Vdac2 Vdac3 Vegfa Vkorc1 Vps29 Ybx3 Yipf1 Znrf1
